# SCH 530348

Organism: Homo sapiens
Source: Harmonizome dataset DeepCoverMOA Drug Mechanisms of Action
Set type: drug perturbation
Association: gene-small molecule associations by differential expression of gene following small molecule perturbation
Measurement: protein expression by mass spectrometry

High expression (100):
APOB, PLEKHH2, HMGCR, IFIT3, FDFT1, LMOD1, HMGCS1, SQLE, SCD, CYP51A1, TMEM59, IDI1, CAVIN2, LPIN1, MSMO1, NCOA4, MVK, TAX1BP1, MCL1, ABHD3, NBR1, LSS, NDFIP2, HSD17B7, DHCR7,
ITM2B, ACSS2, SLC49A4, LDLR, DHCR24, ALDOC, LIPA, ITM2C, PLCB4, FADS1, ACAT2, SLC43A2, LRP10, GJC1, RNF149, KMT2B, SREBF2, CYP24A1, ITGB8, ERG28, SNX19, SC5D, SQSTM1, TRIM2, DPP8,
MVD, PCDHGA10, RNF130, CALCOCO2, APOE, IFNGR1, UGCG, DPH6, ADGRG1, AHR, PFKFB4, FDPS, ADIPOR1, JAK3, ZNF320, ACTBL2, TNFRSF10D, ACVR2A, ADCY10, SASH1, TNFRSF10B, GINM1, PITX2, PBXIP1, IL10RB,
PDCD4, ELOVL6, RNF19A, DPY30, TMEM41B, OAF, UQCC6, RTN4R, PEG10, FGFR1, NPC1, DNAJB5, SLFN5, JAK1, MYRF, HIVEP1, PTPRS, CCDC18, TNFRSF21, SERPINI1, GET1, PRELID3B, SLC5A3, TTYH2, FAM241B

Low expression (99):
SPTBN5, TMEM259, EGR1, LYST, DIPK1B, GBA1, EIF3C, FBXO31, CTNNAL1, RND3, FUNDC1, PAQR7, MAP3K5, PLIN2, ZNF544, AEN, SYK, TMEM131L, RNPEPL1, PRR36, PIP, TMEM168, ZGRF1, MCPH1, E2F7,
TENT5A, CECR2, KLF4, ARHGAP42, ICOSLG, CCNB1, MARCHF7, HHEX, IQCJ-SCHIP1, PLD6, LPIN2, ITGB1BP1, SYDE1, GGACT, ARHGAP19, ZNF304, KIF26A, TOR4A, GALNT5, BIRC5, SYBU, RAP1B, ADM, CDK6, SEMA7A,
RUBCN, CDC20, ANLN, DNAAF3, PTTG1, PDK1, NFE2L3, CDC6, TESC, TOP2A, UBE2S, PKMYT1, RUNX2, CPA4, MYO18B, CDCA2, H2AC18, PLK1, ATP6V0A1, KIF18B, TRMO, ZNF511, ALDH1A3, PDSS1, BUB1,
DXO, TNS4, CLK1, IRAK2, SOCS2, COA4, EHF, TADA2A, FKBPL, PHLDA3, PCBD1, E2F8, BCDIN3D, RAD51, STC2, DESI2, SPDL1, SUCLG2, RLIM, AURKA, INCENP, CLASP1, MSX1, CCNA2

Link: https://pubchem.ncbi.nlm.nih.gov/compound/10077130
